Organism: Homo sapiens
Source: Enrichr library LINCS L1000 Chem Pert
Set type: genes differentially expressed after treatment with a drug or compound
Resource: https://clue.io/

Up-regulated or higher (47):
TPM2, SLC12A2, LXN, TFF1, TSC22D1, FGG, CFD, PPOX, GOLGA8B, OBSL1, CFB, GLS, SLC1A1, SERPINA3, SEMA3C, SELENBP1, BPIFA1, MXI1, MX2, H2BC5, OPTN, INPP4B, RFX5, BTN3A2, AMIGO2,
DRAM1, TST, CES1, TBC1D9B, FXYD3, CXCL8, RND3, SCGB1A1, WDR45, FOS, H2AC6, IKBKE, HNMT, FEZ1, MMP7, SPATA20, SPP1, SLC67A1, DUSP1, ISG15, TSPAN1, KRT81

Down-regulated or lower (115):
ANP32A ANP32E ARL6IP1 ASF1B ASPM ASRGL1 ATAD2 AURKA AURKB BARD1 BIRC5 BRCA1 BUB1 CCNA2 CCNB2 CCNE2 CDC20 CDC45 CDC6 CDCA3 CDCA8 CDK1 CDKN2C CDKN3 CENPA
CENPF CENPN CENPU CEP55 CKS1B CXCL14 DBF4 DDX39A DIO2 DLGAP5 DONSON DTL ESPL1 EZH2 FANCI FBXO5 FEN1 FOXM1 GAL GINS1 GINS2 GMNN GNAI1 GTSE1 H2AX
H4C3 HJURP HMGB1 HMGB2 HMMR KIF11 KIF14 KIF15 KIF18B KIF20A KIF23 KIF4A KPNA2 LBR LHX2 LIG1 LMNB1 MCM2 MCM4 MCM5 MCM7 MKI67 MYBL2 NCAPG NCAPG2
NCAPH NDC80 NEIL3 NEK2 NEMP1 NMU NSD2 NUDT1 NUSAP1 PBK PCNA PDE4B PIMREG POLE2 PRC1 PRIM1 PTTG1 RACGAP1 RAD23B RAD51AP1 RGS5 RNASEH2A RRM1 RRM2 SMC2
SMC4 SPAG5 SPC25 STMN1 TACC3 TK1 TMPO TOP2A TPX2 TRMT5 TTK TYMS UBE2C UBE2S YKT6

Gene set: LJP006 MCF7 24H-palbociclib-0.37
